# Regorafenib_CHP-212

Organism: Homo sapiens
Source: Harmonizome dataset Tahoe Therapeutics Tahoe 100M Perturbation Atlas
Set type: drug perturbation
Association: gene-drug perturbation associations by differential expression of gene following drug perturbation
Measurement: gene expression by RNA-seq

Regorafenib perturbation in CHP-212 cell line (Tahoe Therapeutics)

Increased expression (100):
IGF2 LSAMP NALF1 CDH10 MSI2 AKAP12 NDRG1 PTPRD ANTXR1 LRFN5 VEGFA RAD51B EXT1 EGR1 YEATS2 ST6GALNAC3 NCOR2 TRIM24 GULP1 SSBP3 PFKFB4 IGFBP3 MDM2 KLF6 FAM13A
TET2 SREBF2 COL18A1 FRMD5 LARGE1 SRRM2 GPC6 CDON GNPDA1 NPAS2 PDE8A EFNA5 BNIP3L VCL MX2 SMAD6 RGS4 CERK WSB1 MAP3K1 PTPRE PDXDC1 TTYH3 ZMIZ1 RNF144A
P4HB L1CAM MTREX EVI5 TRIP12 CBX5 COL4A5 DACH2 IGF2BP3 ESYT2 ZCCHC7 GLI2 MAPK10 ANKS1A BBX LDHA EGLN3 RABGEF1 SAMD4A KIF26B MYCN CASC3 PTEN EP400 CDKAL1
COPA RET FAT1 MTR SLC6A6 USP34 NECTIN2 RNASE12 H1-0 KCTD20 RPL4 ASPH MCL1 GPR173 RARA NREP NDUFV2 IMMP2L TRIB2 SFPQ SETBP1 N4BP1 PATJ NGLY1 TENM4

Decreased expression (100):
GAPDH, HSP90AB1, TLE4, SCN9A, DDX1, PCBP2, ZMYM2, CLTC, SYT1, HMGB2, PCDH9, HSP90AA1, BPTF, ENAH, NAMPT, RPS6, HSPA5, RPS24, FBXL20, HAND2, EEF2, UBE2D3, GLG1, RPLP1, TMTC2,
TOMM20, RPL35A, HSP90B1, TPST1, ADGRG6, MBD5, EIF1, ARIH1, NCAM2, MBNL1, YWHAZ, RPL38, PABPC1, PRPF40A, SPTBN1, RPL12, MAP1B, RPS12, ATP1B3, PARD3, ANKRD50, PPM1D, TRIO, RPS2, ZSWIM6,
PTMA, RPLP0, PLEKHA5, MBTD1, ACTG1, TPT1, S100A6, AHNAK, VIM, ERBIN, SLITRK6, DSCAM, FMN1, NFAT5, PHF3, TBL1XR1, PAPOLA, CD36, RPL19, HSPD1, NIPBL, GNA13, TLK2, APP, CCDC47,
RPL11, ARHGAP5, MARCHF6, ELF2, RPS3, ACSL3, TCF7L2, ASH1L, B2M, LIMS1, LAMC1, GNG2, H3-3B, NPM1, NPEPPS, NUFIP2, ARID5B, FXR1, HSPA8, RAD21, CADM2, UHMK1, SLMAP, RPS19, PJA2
